# LJP006 HT29 24H-WYE-125132-0.12

Organism: Homo sapiens
Source: Enrichr library LINCS L1000 Chem Pert
Set type: genes differentially expressed after treatment with a drug or compound
Resource: https://clue.io/

Up-regulated or higher (43):
ADIRF, ALCAM, ANXA1, ASPN, AXL, CCN2, COL11A1, COMP, CTNNAL1, DAB2, EID1, EPB41L3, EVL, FAP, FBN1, FLRT2, GALNT12, GATM, GLS, GPR137B, ITGBL1, ITPR3, LRRC15, LXN, MAF,
MBNL2, MFAP5, MVP, NPTX2, PDGFC, PFKL, SFTPB, SLC1A4, SLC4A4, SLC7A8, SQOR, SULF1, TCFL5, TIMP3, TOX3, TPSAB1, TPSB2, WIPF1

Down-regulated or lower (37):
- BID (BH3 interacting domain death agonist)
- CCL20 (C-C motif chemokine ligand 20)
- CD36 (CD36 molecule (CD36 blood group))
- CDKN2A (cyclin dependent kinase inhibitor 2A)
- CEP57 (centrosomal protein 57)
- CHI3L1 (chitinase 3 like 1)
- CKB (creatine kinase B)
- CKS2 (CDC28 protein kinase regulatory subunit 2)
- CLU (clusterin)
- COL3A1 (collagen type III alpha 1 chain)
- COL6A3 (collagen type VI alpha 3 chain)
- CXCL13 (C-X-C motif chemokine ligand 13)
- CXCL6 (C-X-C motif chemokine ligand 6)
- DDIT4 (DNA damage inducible transcript 4)
- DLK1 (delta like non-canonical Notch ligand 1)
- DUOX2 (dual oxidase 2)
- G0S2 (G0/G1 switch 2)
- GABRP (gamma-aminobutyric acid type A receptor subunit pi)
- IGHM (immunoglobulin heavy constant mu)
- LDLR (low density lipoprotein receptor)
- LYN (LYN proto-oncogene, Src family tyrosine kinase)
- MXRA7 (matrix remodeling associated 7)
- MYBPC1 (myosin binding protein C1)
- MYLK (myosin light chain kinase)
- NAMPT (nicotinamide phosphoribosyltransferase)
- NRCAM (neuronal cell adhesion molecule)
- OXTR (oxytocin receptor)
- RAB5IF (RAB5 interacting factor)
- RGS5 (regulator of G protein signaling 5)
- RND3 (Rho family GTPase 3)
- SERPINB4 (serpin family B member 4)
- SERPING1 (serpin family G member 1)
- SLN (sarcolipin)
- SOD2 (superoxide dismutase 2)
- SPON2 (spondin 2)
- SYNM (synemin)
- VWF (von Willebrand factor)
